Organism: Mus musculus
Source: Enrichr library RNAseq Automatic GEO Signatures Mouse
Set type: genes differentially expressed between conditions of a GEO RNA-seq study

Up-regulated or higher (250):
Oxr1, Foxf1, Casp14, Actr1b, Gdf11, Elk1, Txnrd2, Klhl13, Dmtn, Tsc22d2, Fibin, Ifrd1, Hsd17b7, Syvn1, Lrrc8d, Fstl3, Pth1r, Pld5, Gm6877, Zkscan5, Ext1, Aff3, Slco3a1, Cmah, Dlc1,
Gm6733, Syn3, Wdfy1, Gabrb3, Pxdc1, Kif5b, Rab31, Prex2, Inpp1, Pcdh10, Carmil1, Coro1c, Pex5l, Dusp14, Map4k5, Wwtr1, Runx3, Supt5, Calu, D16Ertd472e, Dock6, Kank4, Fam98b, Pde4d, Igfbp2,
Gm3375, Ptprz1, Tpp1, Ciapin1, Wsb2, Creb5, Nabp2, Ptk2, Fam180a, Tulp3, Aff4, Hspa4l, Atp2b4, Pcdh18, Lats2, Efna3, Fgf9, Stard13, Dusp10, Ehd3, Zswim6, Anxa3, Pde7b, Hoxb2, Rcan1,
Usp2, Sh2d4a, Creb3l2, Hsph1, Dusp16, Map2, Stard10, Gp1bb, Noct, Cpeb2, Ncoa4-ps, Bdnf, Pcdh9, Plat, Exd1, Fn1, Vgll3, Flt1, Scn1b, Skil, Slc20a1, Tmem204, Ptpn23, Shisa6, Mmp16,
Cers4, Col4a5, Osr1, Mapk6, Mtmr10, Ftsj3, Sgms2, Cited2, Hoxb8, Cyp4a12b, Dtx1, Nck2, Papss1, Hk2, Fam107b, Sidt2, Medag, Mafk, Max, Gpc4, Lhx9, Kdelr2, Secisbp2l, Bmp2k, Fbln5,
Moxd1, Wbp11, Pomgnt2, Psd3, Xkr4, Larp1b, Eng, Gprc5a, Prx, Pamr1, Abca5, Agpat1, Hs3st5, Tcaf2, Aph1a, Tgfb3, Eya1, Ctr9, Serinc3, Zc2hc1a, Syde2, Cbarp, Rnf122, Arhgef7, Cyp39a1,
Impact, Rps6kb1, Desi1, Creld2, Iglon5, Kdm5c, Septin5, Tnfrsf10b, Ano5, Lmo7, Gabarapl1, Tmem38b, Gm7809, Sipa1l1, Cttnbp2nl, Raly, Paf1, Frem2, Abhd4, Spef1, Trp53inp2, Jup, Rab43, Pex19, Vps4a,
Fry, Mtcl1, Kif1a, Pgrmc2, Lrrc73, Tnfaip6, Ppm1e, Pcyox1, Leo1, Igf1r, Nudt18, Gm15459, Pdzrn3, Cltb, Dusp8, Slc39a6, Gng12, Sncaip, Sgsm1, Pip5k1c, Atf6, Morn4, Asap1, Rgs5, Nhlrc2,
Htr1b, Ppp1r10, Wnt16, Cd109, Scn4b, Lrch1, Sirt2, Rab4a, Fgf16, Wwc2, Prnp, Heph, Sh3bp4, Satb1, Mansc1, Edem3, Arl5b, Tmcc2, Hsp90b1, Satb2, Stxbp1, Mxd1, Hspa2, Ergic1, Eif4g3,
Hlf, Tlr3, Stk4, Sgip1, Sema6a, Gfod1, Nr4a3, Phyhip, Basp1, Rasgrp1, Hoxb5, Fam149a, Barx1, Adamts9, Snx30, Pde10a, Mfap3l, Myh2, Ppm1l, Uvrag, 1810055G02Rik, Fjx1, Kdr, Foxp2, Tgoln1

Down-regulated or lower (250):
3110040N11Rik 4933427D14Rik 9930012K11Rik Abcd4 Acvr1b Adam12 Adck5 Adprs Adsl Aldh1a7 Aldh9a1 Ankrd6 Anks3 Ap4m1 Arl6 Arl4d Armc7 Arsj Artn Atp5mc2 B9d1 Bcat1 Blvrb Bmyc Bub1b C1qtnf12
C1qtnf4 Camsap3 Cbx2 Ccdc117 Cd302 Cdc25b Cdca7 Cenps Cep135 Ces2g Cldn15 Clec11a Clmp Clybl Cntrl Col27a1 Col6a3 Crip1 Crispld2 Crot Ctcf Cthrc1 Ctsf Cyp7b1 Ddit4l
Depdc7 Det1 Dhrs13 Dhrs4 Dlec1 Dnase1 Dqx1 Dync2i2 Edil3 Eef1a2 Eid2b Entpd6 Eogt Ephx2 Exosc7 Fabp4 Fbxl8 Fbxo27 Fgfbp3 Fignl2 Frmd4b Fxn Gata6 Gcnt1 Gdap1
Gdpd2 Ggt5 Ggt7 GM10418 Gm16867 GM28285 GM42688 Gpr68 Gpr88 Gprc5b Gpx7 Grb14 Gsdme Gsta4 Hars2 Hhipl1 Hif1a Hmgn3 Hspa8 Ifnar2 Igfbp4 Il1r1 Impdh2 Inka1 Ints7
Jak3 Katnal2 Kcnd1 Kctd15 Kctd18 Kdm5d Kitl Krt7 Lime1 Lratd1 Lrtm1 Lrtm2 Lum Mcm6 Mdfi Meox2 Metrn Mettl23 Mfap5 Mgme1 Mid1ip1 Mki67 Mmp17 Mmp23 Mpzl2
Mrm1 Mrpl23 Msln Mst1r Mthfd2 Myl1 Myo5b Naa10 Naprt Nav3 Ncapd2 Ncoa4 Ndrg4 Nebl Nherf1 Nipsnap2 Nle1 Nod1 Npr1 Nudt17 Nudt7 Olfm1 Olfml3 Parp16 Paxbp1
Pck2 Pcsk9 Pdgfra Pdk1 Peg12 Pi16 Pkmyt1 Pknox2 Pla2g4b Pold1 Rpa2 Ppa2 Pparg Ppdpf Ppif Mbp Prkra Prr15 Prxl2b Ptgis Pus7 Rab39b Rab40c Rad51d Rarres2
Rbbp5 Rcbtb2 Rcc1 Rcor2 Rdm1 Rnf144a Rpl22l1 Rpl36a Rsad1 Rwdd3 Samd1 Scn2a Selenoh Sema4c Serpina3n Sez6l Sh3tc2 Slc67a2 Smc4 Smco4 Smim8 Smpd3 Smpdl3b Sparcl1 Spock2
Srsf12 Stk38 Suv39h1 Tab1 Tada1 Tchp Thap11 Thap12 Thap2 Thap3 Timeless Tirap Tmem121 Topbp1 Trim46 Tspan11 Tspan18 Ttc16 Ttyh1 Tusc1 Ugt1a6a Ugt1a7c Umad1 Unc13a Upk1b
Upk3b Urb1 Usp40 Uty Vat1l Vav2 Vcam1 Blm Wasf1 Rad51 Xtbd1 Ypel1 Zbtb3 Zbtb48 Zbtb49 Zfp113 Zfp467 Zfp493 Zfp61 Zfp764 Zfp775 Zfp783 Zfp81 Zfp866

Set: Cohesin Positioned Genomes Wapl GSE76303 1
Study: GSE76303
